Fenofibrate_KATO III
Homo sapiens, Harmonizome dataset Tahoe Therapeutics Tahoe 100M Perturbation Atlas

Fenofibrate perturbation in KATO III cell line (Tahoe Therapeutics)

Set type: drug perturbation
Association: gene-drug perturbation associations by differential expression of gene following drug perturbation
Measurement: gene expression by RNA-seq

Increased expression (100):
- HSPA5 (heat shock protein family A (Hsp70) member 5)
- FGFR2 (fibroblast growth factor receptor 2)
- FNDC3B (fibronectin type III domain containing 3B)
- HYOU1 (hypoxia up-regulated 1)
- CTNNB1 (catenin beta 1)
- ARHGEF12 (Rho guanine nucleotide exchange factor 12)
- HSP90AB1 (heat shock protein 90 alpha family class B member 1)
- ARHGAP32 (Rho GTPase activating protein 32)
- GMDS (GDP-mannose 4,6-dehydratase)
- ZFAND3 (zinc finger AN1-type containing 3)
- CEMIP (cell migration inducing hyaluronidase 1)
- SPTBN1 (spectrin beta, non-erythrocytic 1)
- ATXN1 (ataxin 1)
- KMT2C (lysine methyltransferase 2C)
- DSPP (dentin sialophosphoprotein)
- ZNF292 (zinc finger protein 292)
- SLC7A11 (solute carrier family 7 member 11)
- GOLGA4 (golgin A4)
- PDIA4 (protein disulfide isomerase family A member 4)
- TXNRD1 (thioredoxin reductase 1)
- CTNND1 (catenin delta 1)
- CTNNA1 (catenin alpha 1)
- ANKRD11 (ankyrin repeat domain 11)
- EEF1A1 (eukaryotic translation elongation factor 1 alpha 1)
- SNX13 (sorting nexin 13)
- TNFRSF10B (TNF receptor superfamily member 10b)
- GFPT1 (glutamine--fructose-6-phosphate transaminase 1)
- H1-0 (H1.0 linker histone)
- AGAP1 (ArfGAP with GTPase domain, ankyrin repeat and PH domain 1)
- TES (testin LIM domain protein)
- PPP1R15A (protein phosphatase 1 regulatory subunit 15A)
- SEPTIN9 (septin 9)
- AKAP13 (A-kinase anchoring protein 13)
- COG5 (component of oligomeric golgi complex 5)
- MBNL2 (muscleblind like splicing regulator 2)
- GARS1 (glycyl-tRNA synthetase 1)
- ESRP1 (epithelial splicing regulatory protein 1)
- CEMIP2 (cell migration inducing hyaluronidase 2)
- RALGAPA2 (Ral GTPase activating protein catalytic subunit alpha 2)
- ESYT2 (extended synaptotagmin 2)
- OGA (O-GlcNAcase)
- ADAM9 (ADAM metallopeptidase domain 9)
- TNKS (tankyrase)
- CLTC (clathrin heavy chain)
- PDIA6 (protein disulfide isomerase family A member 6)
- PTK2 (protein tyrosine kinase 2)
- PICALM (phosphatidylinositol binding clathrin assembly protein)
- MYH9 (myosin heavy chain 9)
- ASPH (aspartate beta-hydroxylase)
- RAB1A (RAB1A, member RAS oncogene family)
- HUWE1 (HECT, UBA and WWE domain containing E3 ubiquitin protein ligase 1)
- AKAP9 (A-kinase anchoring protein 9)
- PACSIN2 (protein kinase C and casein kinase substrate in neurons 2)
- ITGA6 (integrin subunit alpha 6)
- BIRC6 (baculoviral IAP repeat containing 6)
- AHNAK (AHNAK nucleoprotein)
- YAP1 (Yes1 associated transcriptional regulator)
- AVL9 (AVL9 cell migration associated)
- ARGLU1 (arginine and glutamate rich 1)
- TBL1XR1 (TBL1X/Y related 1)
- LMO7 (LIM domain 7)
- PTEN (phosphatase and tensin homolog)
- DSCAM (DS cell adhesion molecule)
- SEC24D (SEC24 homolog D, COPII component)
- TRIM2 (tripartite motif containing 2)
- RBM39 (RNA binding motif protein 39)
- PRSS3 (serine protease 3)
- FAT1 (FAT atypical cadherin 1)
- BCL2L1 (BCL2 like 1)
- ST14 (ST14 transmembrane serine protease matriptase)
- KDM3A (lysine demethylase 3A)
- STK24 (serine/threonine kinase 24)
- NBAS (NBAS subunit of NRZ tethering complex)
- ZCCHC7 (zinc finger CCHC-type containing 7)
- SEL1L (SEL1L adaptor subunit of SYVN1 ubiquitin ligase)
- GSK3B (glycogen synthase kinase 3 beta)
- MED13 (mediator complex subunit 13)
- CDC42BPA (CDC42 binding protein kinase alpha)
- HDLBP (high density lipoprotein binding protein)
- KDM6A (lysine demethylase 6A)
- BRAF (B-Raf proto-oncogene, serine/threonine kinase)
- ANLN (anillin, actin binding protein)
- USP9X (ubiquitin specific peptidase 9 X-linked)
- HELZ (helicase with zinc finger)
- MGAM2 (maltase-glucoamylase 2 (putative))
- LUC7L2 (LUC7 like 2, pre-mRNA splicing factor)
- ASNS (asparagine synthetase (glutamine-hydrolyzing))
- VMP1 (vacuole membrane protein 1)
- NFE2L1 (NFE2 like bZIP transcription factor 1)
- MACF1 (microtubule actin crosslinking factor 1)
- PTPN12 (protein tyrosine phosphatase non-receptor type 12)
- LRBA (LPS responsive beige-like anchor protein)
- SEC23B (SEC23 homolog B, COPII component)
- FNDC3A (fibronectin type III domain containing 3A)
- DDX6 (DEAD-box helicase 6)
- NCKAP1 (NCK associated protein 1)
- HIBADH (3-hydroxyisobutyrate dehydrogenase)
- XPO1 (exportin 1)
- EIF4A2 (eukaryotic translation initiation factor 4A2)
- GOLGB1 (golgin B1)

Decreased expression (100):
- TMSB10 (thymosin beta 10)
- GAPDH (glyceraldehyde-3-phosphate dehydrogenase)
- CEACAM5 (CEA cell adhesion molecule 5)
- TPT1 (tumor protein, translationally-controlled 1)
- RPL35A (ribosomal protein L35a)
- PTMA (prothymosin alpha)
- RPS6 (ribosomal protein S6)
- EIF1 (eukaryotic translation initiation factor 1)
- FTL (ferritin light chain)
- RPLP1 (ribosomal protein lateral stalk subunit P1)
- RPS25 (ribosomal protein S25)
- S100A6 (S100 calcium binding protein A6)
- RPS19 (ribosomal protein S19)
- RPL23 (ribosomal protein L23)
- S100A10 (S100 calcium binding protein A10)
- MAML2 (mastermind like transcriptional coactivator 2)
- AGR2 (anterior gradient 2, protein disulphide isomerase family member)
- GNAS (GNAS complex locus)
- IFI6 (interferon alpha inducible protein 6)
- IFI27 (interferon alpha inducible protein 27)
- ACTG1 (actin gamma 1)
- ATF7IP2 (activating transcription factor 7 interacting protein 2)
- ATF5 (activating transcription factor 5)
- S100A9 (S100 calcium binding protein A9)
- RPS8 (ribosomal protein S8)
- RPS16 (ribosomal protein S16)
- RPL11 (ribosomal protein L11)
- LMNA (lamin A/C)
- RPS20 (ribosomal protein S20)
- HLA-A (major histocompatibility complex, class I, A)
- CEACAM6 (CEA cell adhesion molecule 6)
- LOC102724023 (glutamine amidotransferase class 1 domain containing 3B)
- RPS12 (ribosomal protein S12)
- RPS3 (ribosomal protein S3)
- RPL12 (ribosomal protein L12)
- B2M (beta-2-microglobulin)
- RPLP0 (ribosomal protein lateral stalk subunit P0)
- RPS21 (ribosomal protein S21)
- RPL37A (ribosomal protein L37a)
- RPL19 (ribosomal protein L19)
- CDK6 (cyclin dependent kinase 6)
- AREG (amphiregulin)
- RPL9 (ribosomal protein L9)
- GSTP1 (glutathione S-transferase pi 1)
- RPS29 (ribosomal protein S29)
- SOX4 (SRY-box transcription factor 4)
- RPL34 (ribosomal protein L34)
- RPL8 (ribosomal protein L8)
- ARL6IP1 (ARL6 interacting reticulophagy regulator 1)
- LLGL2 (LLGL scribble cell polarity complex component 2)
- INTS6 (integrator complex subunit 6)
- RPS27A (ribosomal protein S27a)
- RPL26 (ribosomal protein L26)
- HSP90AA1 (heat shock protein 90 alpha family class A member 1)
- LCN2 (lipocalin 2)
- RPL28 (ribosomal protein L28)
- NDRG1 (N-myc downstream regulated 1)
- CCND1 (cyclin D1)
- PPDPF (pancreatic progenitor cell differentiation and proliferation factor)
- RPS24 (ribosomal protein S24)
- KLF6 (KLF transcription factor 6)
- S100A11 (S100 calcium binding protein A11)
- ATP1B1 (ATPase Na+/K+ transporting subunit beta 1)
- CHCHD2 (coiled-coil-helix-coiled-coil-helix domain containing 2)
- RPLP2 (ribosomal protein lateral stalk subunit P2)
- H3-3B (H3.3 histone B)
- NPSR1 (neuropeptide S receptor 1)
- RPL39 (ribosomal protein L39)
- RPL5 (ribosomal protein L5)
- COXFA4 (cytochrome c oxidase associated subunit FA4)
- HMGB1 (high mobility group box 1)
- CATSPERB (catsper channel auxiliary subunit beta)
- RPL36A (ribosomal protein L36a)
- RPL18 (ribosomal protein L18)
- IFITM3 (interferon induced transmembrane protein 3)
- PFN1 (profilin 1)
- SLC38A1 (solute carrier family 38 member 1)
- SCD (stearoyl-CoA desaturase)
- HLA-C (major histocompatibility complex, class I, C)
- RPS5 (ribosomal protein S5)
- SLC25A5 (solute carrier family 25 member 5)
- IFITM1 (interferon induced transmembrane protein 1)
- LOC112694756 (uncharaterized LOC112694756)
- PSMA7 (proteasome 20S subunit alpha 7)
- RPS13 (ribosomal protein S13)
- COTL1 (coactosin like F-actin binding protein 1)
- S100P (S100 calcium binding protein P)
- RPL7A (ribosomal protein L7a)
- CLDN4 (claudin 4)
- UBB (ubiquitin B)
- RPS11 (ribosomal protein S11)
- HLA-B (major histocompatibility complex, class I, B)
- RPL31 (ribosomal protein L31)
- MDK (midkine)
- MARCKS (myristoylated alanine rich protein kinase C substrate)
- RPL27 (ribosomal protein L27)
- TFF2 (trefoil factor 2)
- RPL38 (ribosomal protein L38)
- POF1B (POF1B actin binding protein)
- RPL17-C18orf32 (RPL17-C18orf32 readthrough)
